Organism: Homo sapiens
Source: CM4AI KOLF21J CRISPRi Gene Perturbation Atlas, Harmonizome

Up-regulated genes (212):
ABCA9, ABCC11, ABCG1, ABRA, ACER1, ACKR3, ACOX2, ADCY4, ADGB, ADGRL2, ADH6, ADRB3, ADRM1, ALDH3B1, ANKRD30A, ARL13A, ARR3, ASB9, ASCL5, ATPAF2, BCL2L15, BCO1, BMP5, BNIP1, BTBD19,
C13orf46, C16orf89, C19orf38, C1QTNF1, C3orf80, C8orf74, CABP5, CACNA1S, CAPN9, CBY2, CCDC13, CCDC150, CCN5, CCR8, CD226, CDH10, CFAP206, CFAP276, CFAP97D2, CFC1, CHIT1, CHRDL2, CIT, CLDN4, CLDN5,
CLDN9, CMPK2, COL22A1, CTSF, CYP4A22, DBH, DDC, DDX43, DMP1, DPEP1, DUSP8, EDA, EFHB, EIF2D, ELMO2, EMCN, ESR1, EXOSC8, FAM221B, FAM241A, FBXO40, FGF16, FGFBP1, FGL2, FHDC1,
FNDC3A, FOXD1, FPR1, FRMD7, GABRR1, GATA1, GDPD3, GGN, GIGYF2, GJA4, GNA15, GOLGA6A, GOLGA8K, GOLGA8R, GOLGB1, GPR149, GPR52, GSTM2, GSTM4, GSTT2, GTSF1, H4C14, HCRTR2, IFT38, IFT43,
IMPG1, IRF8, ITIH2, IZUMO1, KCNV1, KLHL24, KRT80, KRT86, LECT2, LILRB3, LIX1, LOXHD1, LPAR5, LRRC15, LRRC56, LRRD1, LY6G6C, LY6H, MAG, MAP3K4, METTL8, MLN, MMP20, MR1, MRLN,
MS4A4A, MSC, MT1M, MUC20, MYBPHL, MYH15, MYO18B, NCR1, NME5, NOTUM, NPR3, NR1D1, NRN1, NSMCE1, NYX, OCM, ODAD1, ODAM, OR14A16, OR52H1, OR52N5, OR56B1, P2RY13, PARP3, PDF,
PEX7, PGA5, PLA2G12B, PLA2G1B, PLCXD3, PLCZ1, PMP2, PNPLA8, POLR2D, POLR2J2, PPP1R13L, PPP1R14D, PRKAB1, PRSS38, PTK6, RAD9B, RBM24, RNF17, RPEL1, RTL5, SAMD11, SAMD15, SERINC4, SERPINB4, SEZ6,
SH3BP1, SHC4, SHOX2, SLC16A11, SLC17A8, SLC22A16, SLC26A1, SLCO4C1, SMPD1, SNAPC3, SPACDR, SPINK9, SPRN, STEAP4, STMND1, SYCP2L, TAS2R19, TBX10, TCP11, TGM4, THTPA, TMEM86B, TNFRSF19, TRAF3IP3, TRIM67,
TRPM1, TSPO2, TXLNB, UNC45B, UNC93A, UPP1, VCX3A, VGLL2, ZBTB10, ZFP92, ZNF556, ZNF580

Silenced gene: FSTL1
